Gene set: CPC008 HCC515 6H-tl hras24 brd-k93060291-10.0
Species: Homo sapiens
Database: Enrichr library LINCS L1000 Chem Pert
Set type: genes differentially expressed after treatment with a drug or compound
Resource: https://clue.io/

Up-regulated or higher (79):
- PPP2R5B (protein phosphatase 2 regulatory subunit B'beta)
- HSP90B1 (heat shock protein 90 beta family member 1)
- RREB1 (ras responsive element binding protein 1)
- ADARB1 (adenosine deaminase RNA specific B1)
- CD44 (CD44 molecule (IN blood group))
- REEP4 (receptor accessory protein 4)
- BAG3 (BAG cochaperone 3)
- APBB2 (amyloid beta precursor protein binding family B member 2)
- LAMB4 (laminin subunit beta 4)
- MYO10 (myosin X)
- AASS (aminoadipate-semialdehyde synthase)
- EDA2R (ectodysplasin A2 receptor)
- FOXC2 (forkhead box C2)
- PPP2R5C (protein phosphatase 2 regulatory subunit B'gamma)
- AK2 (adenylate kinase 2)
- CD80 (CD80 molecule)
- RPL18 (ribosomal protein L18)
- LMX1B (LIM homeobox transcription factor 1 beta)
- CUL9 (cullin 9)
- KCNJ12 (potassium inwardly rectifying channel subfamily J member 12)
- PTK2B (protein tyrosine kinase 2 beta)
- ANKRA2 (ankyrin repeat family A member 2)
- BIN1 (bridging integrator 1)
- GAPDH (glyceraldehyde-3-phosphate dehydrogenase)
- PLCE1 (phospholipase C epsilon 1)
- UTP14A (UTP14A small subunit processome component)
- IGHM (immunoglobulin heavy constant mu)
- KCNQ1 (potassium voltage-gated channel subfamily Q member 1)
- HSPH1 (heat shock protein family H (Hsp110) member 1)
- ALG8 (ALG8 alpha-1,3-glucosyltransferase)
- ZNF586 (zinc finger protein 586)
- CDV3 (CDV3 homolog)
- TJAP1 (tight junction associated protein 1)
- JPT2 (Jupiter microtubule associated homolog 2)
- FZD3 (frizzled class receptor 3)
- OGFRL1 (opioid growth factor receptor like 1)
- NPRL3 (NPR3 like, GATOR1 complex subunit)
- CD63 (CD63 molecule)
- DGCR11 (DiGeorge syndrome critical region gene 11)
- TCP11L1 (t-complex 11 like 1)
- PTPRJ (protein tyrosine phosphatase receptor type J)
- CPD (carboxypeptidase D)
- ARHGAP35 (Rho GTPase activating protein 35)
- KIF18B (kinesin family member 18B)
- C1QA (complement C1q A chain)
- ZNF329 (zinc finger protein 329)
- PHGDH (phosphoglycerate dehydrogenase)
- PPCDC (phosphopantothenoylcysteine decarboxylase)
- RPA1 (replication protein A1)
- PRKD3 (protein kinase D3)
- PNMA2 (PNMA family member 2)
- KHSRP (KH-type splicing regulatory protein)
- TRIM13 (tripartite motif containing 13)
- LSM14A (LSM14A mRNA processing body assembly factor)
- BCLAF1 (BCL2 associated transcription factor 1)
- TADA3 (transcriptional adaptor 3)
- SOS2 (SOS Ras/Rho guanine nucleotide exchange factor 2)
- HOMER2 (homer scaffold protein 2)
- ITSN1 (intersectin 1)
- NMT1 (N-myristoyltransferase 1)
- PAX4 (paired box 4)
- ATP2B3 (ATPase plasma membrane Ca2+ transporting 3)
- DICER1 (dicer 1, ribonuclease III)
- KCNMA1 (potassium calcium-activated channel subfamily M alpha 1)
- MELK (maternal embryonic leucine zipper kinase)
- HTR5A (5-hydroxytryptamine receptor 5A)
- PKLR (pyruvate kinase L/R)
- ARL6IP1 (ARL6 interacting reticulophagy regulator 1)
- RGS10 (regulator of G protein signaling 10)
- CCL25 (C-C motif chemokine ligand 25)
- DUSP5 (dual specificity phosphatase 5)
- CNPPD1 (cyclin Pas1/PHO80 domain containing 1)
- NPEPL1 (aminopeptidase like 1)
- AQP1 (aquaporin 1 (Colton blood group))
- HNF4G (hepatocyte nuclear factor 4 gamma)
- CRBN (cereblon)
- CAPN10 (calpain 10)
- KIRREL1 (kirre like nephrin family adhesion molecule 1)
- CEP76 (centrosomal protein 76)

Down-regulated or lower (27):
BLOC1S1 ARHGAP25 CHN2 CGREF1 VCAM1 ALDH7A1 CRB1 FKBP4 DHRS12 SATB1 DENR CPS1-IT1 BLNK AOAH COL1A1 PPP1R17 CPNE6 TMEM230 CDH2 CYP2A6 GABBR1 CYP1A1 CACNB1 CPS1 CD55
ATF4 KRT31
